Gene list: LJP006 HME1 24H-QL-XII-47-0.37
Species: Homo sapiens
Database: Enrichr library LINCS L1000 Chem Pert
Set type: genes differentially expressed after treatment with a drug or compound
Resource: https://clue.io/

Up-regulated or higher (106):
ABCC3, ADM, AHNAK2, AKAP12, AP1S2, ATP2B1, BMP2, BPHL, BPTF, CCND1, CD14, CD36, CD9, CDK6, CLIP1, CNR1, CTTN, CX3CR1, CXCL5, CXCL8, DHRS7, DICER1, DKK1, DNAJB2, DSP,
DTNA, DUSP1, EIF5, EMX2, ETS1, FGF2, FOLR1, FOXD1, FOXG1, FTH1, G0S2, GALE, GOLGA8A, GREM1, HES1, HLA-DPA1, HMOX1, IER5, IFRD1, IL1B, ITPR3, JUN, KCMF1, KLC1, KLF7,
KRAS, KYNU, LTF, MAP1B, MFAP5, MME, NAMPT, NBPF10, NEAT1, NKTR, NMT1, NOL7, PFKFB3, PKN2, PLIN2, PPBP, PPP1R15A, PPP2R5A, PROM1, PTP4A2, RAB11FIP2, RAD23B, RALA, RBM34, RIOK3,
RRAGD, SAT1, SERPINB2, SF3B1, SLC30A1, SOCS2, SOD2, SPON2, SPRY2, SQSTM1, SRRM2, TCL1A, TFPI2, TLE1, TNPO1, TPR, TREM1, TRIO, TUBB2A, TUBB2B, TXNRD1, UFM1, UGDH, USP3, VEGFA,
WASHC4, WNK1, YWHAE, ZFP36L1, ZIC1, ZNF91

Down-regulated or lower (157):
ABLIM1, ACAT2, ACSL3, ACSM3, ADD3, ALCAM, ALDH7A1, ALDOC, APOBEC3B, AQP1, ASPM, ATP10D, B3GNT1, BIRC5, BUB1, C7, CALD1, CAV2, CCNA2, CCNB2, CCNG1, CD24, CDH11, CEP55, CFH,
CFI, CKAP2, CNN3, COL10A1, COL1A1, COL1A2, COL3A1, COL4A1, COL4A2, CPA3, CRELD2, CRYBG1, CSTA, CXCL10, CXCL11, CXCL9, CYP4B1, CYP51A1, DAB2, DDIT4, DEFB1, DEPTOR, DHCR24, DHCR7, DHRS2,
DLGAP5, DTX4, EGR1, EMP2, EPS8L1, ERAP2, FASN, FDFT1, GALNT6, GBP1, GGH, GLCE, GM2A, GNE, GPX3, H2BC8, HMGCS1, HMMR, HNMT, HOXC6, HSPB1, IDI1, IGFBP2, IGFBP7, IGL,
IL18, INSIG1, ISYNA1, KIF20A, KRT18, LDLR, LGALS3BP, LIPA, LITAF, LOXL1, LSM5, MAD2L1, MAGED1, MANSC1, MATN2, MGP, MICB, MKI67, MMP9, MPZL2, MS4A3, MSMO1, NBL1, NDC80, NEDD9,
NFE2L3, NFIB, NNMT, NR2F2, NSDHL, NXN, PBK, PCBD1, PCLAF, PDE4B, PDIA4, PDZK1, PHGDH, PLAAT4, PLAC8, PLAU, PNKP, POSTN, PRKCB, PRSS23, PSIP1, PSME1, PTTG1, RAC2, RGS5,
RNASE1, S100P, SC5D, SCD, SCGB1D2, SCNN1A, SDC2, SEL1L3, SELE, SH3BGRL, SKAP2, SLC25A1, SNAP25, SPARC, SPARCL1, SPP1, SQLE, SRGN, STAR, STAT6, STMN1, TACSTD2, TARP, TECR, TFEC,
THBS1, TK1, TMT1A, TRPM4, TSPAN8, TSPYL5, VCAM1
